BRD-K94580036_-666_HEPG2_6.0_h_10.0_um
Homo sapiens, Harmonizome dataset LINCS L1000 CMAP Signatures of Differentially Expressed Genes for Small Molecules

Set type: small molecule perturbation
Association: gene-small molecule associations by differential expression of gene following small molecule perturbation
Measurement: gene expression by L1000 assay

Increased expression (84):
1060P11.3, ACTL6A, ADAMDEC1, ADH1B, ADIRF, CA2, CAV2, CD163, CD44, CHGA, CHGB, CLCA1, CPE, CXCL10, CYP26B1, CYP4B1, DIPK1A, EDN1, ENPEP, ENPP2, EPAS1, EXT1, F2RL1, FCGBP, FGFR2,
FXR1, GCG, GNG11, GRB7, GREM1, HLA-DPA1, HLA-DQA1, HPGD, IDO1, INSM1, ITGA3, JCHAIN, KCNK3, KDR, KRT20, LGALS4, MAP7, MCAM, MCCC1, MET, MT1F, MT1G, MT1H, MT1HL1, MT1X,
MUC2, NBEA, NMU, PAPSS2, PCOLCE2, PIK3CA, PKP2, PLCB4, PLS1, POLR2H, PSMD2, PTPRN2, RADX, RGCC, RGS1, RGS5, RNF128, SCGB1D2, SCGN, SERPINA1, SI, SLC3A1, SPINK4, ST18, SYBU,
TESK1, TFAP2B, TFRC, TNFAIP6, TOX3, TSPAN12, TYRP1, UCHL1, USP13

Decreased expression (59):
ACSL5 AK4 AMFR ARL6IP5 ATXN1 BST2 CASP7 CD46 CDA CDH2 CDKN1C CEMIP CMTM6 CRIP1 CYBA CYP1B1 DEFB1 EIF5A FBLN5 FCN1 FLRT2 FN1 GASK1B IL1RN IL6ST
ISLR KCTD12 KLK11 LEF1 LTF LY6D MX2 NR2F2 PEG3 PGD PLAC8 PLAT RAD23B RANBP2 RHCG S100A12 S100A9 S100P SERPINA3 SERPINB3 SERPINE2 SET SLC16A1 SLC5A6 SLPI
SORD TACSTD2 TCN1 TLR4 TMBIM6 TMED2 TPD52L1 WDR1 ZNF586
